CPC020 VCAP 6H-BRD-K78373679-10.0
Homo sapiens, Enrichr library LINCS L1000 Chem Pert

Set type: genes differentially expressed after treatment with a drug or compound
Resource: https://clue.io/

Up-regulated or higher (30):
- DHRS9 (dehydrogenase/reductase 9)
- BCL10 (BCL10 immune signaling adaptor)
- BTD (biotinidase)
- GNAS (GNAS complex locus)
- ADH5 (alcohol dehydrogenase 5 (class III), chi polypeptide)
- CDC45 (cell division cycle 45)
- RETREG2 (reticulophagy regulator family member 2)
- GP9 (glycoprotein IX platelet)
- DUSP3 (dual specificity phosphatase 3)
- HTR5A (5-hydroxytryptamine receptor 5A)
- ASIC2 (acid sensing ion channel subunit 2)
- PDE4DIP (phosphodiesterase 4D interacting protein)
- GTSE1 (G2 and S-phase expressed 1)
- PPIL2 (peptidylprolyl isomerase like 2)
- ASS1 (argininosuccinate synthase 1)
- CILP (cartilage intermediate layer protein)
- BABAM2 (BRISC and BRCA1 A complex member 2)
- NALF2 (NALCN channel auxiliary factor 2)
- ARHGEF3 (Rho guanine nucleotide exchange factor 3)
- AASS (aminoadipate-semialdehyde synthase)
- CEP85 (centrosomal protein 85)
- ARHGAP35 (Rho GTPase activating protein 35)
- CLDN11 (claudin 11)
- GZMH (granzyme H)
- ADCY2 (adenylate cyclase 2)
- CXCR3 (C-X-C motif chemokine receptor 3)
- DYRK1B (dual specificity tyrosine phosphorylation regulated kinase 1B)
- EIF3M (eukaryotic translation initiation factor 3 subunit M)
- LSM14A (LSM14A mRNA processing body assembly factor)
- GADD45A (growth arrest and DNA damage inducible alpha)

Down-regulated or lower (24):
ABCD3, ADRA1A, AKR7A3, BCLAF1, CDC42, CTRB2, ESR1, FUBP1, HBB, HTR3A, IL16, ITGA10, ITSN1, KCNF1, L1CAM, NFIB, PAGR1, PSG3, RASA1, SKP1, SMYD3, SYDE1, ZSCAN5A, ZWINT
